Organism: Homo sapiens
Source: Harmonizome dataset Tahoe Therapeutics Tahoe 100M Perturbation Atlas
Set type: drug perturbation
Association: gene-drug perturbation associations by differential expression of gene following drug perturbation
Measurement: gene expression by RNA-seq

Increased expression (100):
- IGFBP3 (insulin like growth factor binding protein 3)
- NDRG1 (N-myc downstream regulated 1)
- CXCL8 (C-X-C motif chemokine ligand 8)
- CDH13 (cadherin 13)
- SPOCK1 (SPARC (osteonectin), cwcv and kazal like domains proteoglycan 1)
- VEGFA (vascular endothelial growth factor A)
- TRIO (trio Rho guanine nucleotide exchange factor)
- CADM1 (cell adhesion molecule 1)
- STC1 (stanniocalcin 1)
- JARID2 (jumonji and AT-rich interaction domain containing 2)
- NALF1 (NALCN channel auxiliary factor 1)
- HIVEP2 (HIVEP zinc finger 2)
- DCBLD2 (discoidin, CUB and LCCL domain containing 2)
- HSP90AA1 (heat shock protein 90 alpha family class A member 1)
- B2M (beta-2-microglobulin)
- ITGA2 (integrin subunit alpha 2)
- RACK1 (receptor for activated C kinase 1)
- MT2A (metallothionein 2A)
- EEF2 (eukaryotic translation elongation factor 2)
- HNRNPA2B1 (heterogeneous nuclear ribonucleoprotein A2/B1)
- KCNMA1 (potassium calcium-activated channel subfamily M alpha 1)
- SPARC (secreted protein acidic and cysteine rich)
- MACF1 (microtubule actin crosslinking factor 1)
- GBE1 (1,4-alpha-glucan branching enzyme 1)
- ENO1 (enolase 1)
- ST3GAL1 (ST3 beta-galactoside alpha-2,3-sialyltransferase 1)
- TUBB (tubulin beta class I)
- FN1 (fibronectin 1)
- INHBA (inhibin subunit beta A)
- IFI6 (interferon alpha inducible protein 6)
- HDAC9 (histone deacetylase 9)
- PABPC1 (poly(A) binding protein cytoplasmic 1)
- HSP90AB1 (heat shock protein 90 alpha family class B member 1)
- MYO10 (myosin X)
- SFPQ (splicing factor proline and glutamine rich)
- FNDC3B (fibronectin type III domain containing 3B)
- PGM3 (phosphoglucomutase 3)
- IL6ST (interleukin 6 cytokine family signal transducer)
- SLC4A7 (solute carrier family 4 member 7)
- CALR (calreticulin)
- HILPDA (hypoxia inducible lipid droplet associated)
- IMMP2L (inner mitochondrial membrane peptidase subunit 2)
- TGFBI (transforming growth factor beta induced)
- FLNA (filamin A)
- MYH9 (myosin heavy chain 9)
- RUNX1 (RUNX family transcription factor 1)
- SOD2 (superoxide dismutase 2)
- UBR5 (ubiquitin protein ligase E3 component n-recognin 5)
- NEDD4L (NEDD4 like E3 ubiquitin protein ligase)
- HNRNPH1 (heterogeneous nuclear ribonucleoprotein H1)
- VCAN (versican)
- MAGI2 (membrane associated guanylate kinase, WW and PDZ domain containing 2)
- HSPA8 (heat shock protein family A (Hsp70) member 8)
- STC2 (stanniocalcin 2)
- NEK10 (NIMA related kinase 10)
- PPP1R15A (protein phosphatase 1 regulatory subunit 15A)
- MYO1B (myosin IB)
- FMNL2 (formin like 2)
- BNIP3L (BCL2 interacting protein 3 like)
- FTH1 (ferritin heavy chain 1)
- POTEF (POTE ankyrin domain family member F)
- RPS12 (ribosomal protein S12)
- TNS1 (tensin 1)
- NOTCH2 (notch receptor 2)
- ZBTB38 (zinc finger and BTB domain containing 38)
- HYCC1 (hyccin PI4KA lipid kinase complex subunit 1)
- C3orf52 (chromosome 3 open reading frame 52)
- SAMD9 (sterile alpha motif domain containing 9)
- NAV2 (neuron navigator 2)
- GFPT2 (glutamine--fructose-6-phosphate transaminase 2)
- RBMS3 (RNA binding motif single stranded interacting protein 3)
- TUBB4B (tubulin beta 4B class IVb)
- COL6A3 (collagen type VI alpha 3 chain)
- NAV1 (neuron navigator 1)
- SERPINE2 (serpin family E member 2)
- TNFAIP3 (TNF alpha induced protein 3)
- RIGI (RNA sensor RIG-I)
- ATXN1 (ataxin 1)
- ASAP1 (ArfGAP with SH3 domain, ankyrin repeat and PH domain 1)
- ITGB1 (integrin subunit beta 1)
- SP100 (SP100 nuclear body protein)
- TPM3 (tropomyosin 3)
- TPR (translocated promoter region, nuclear basket protein)
- SETBP1 (SET binding protein 1)
- CLMP (CXADR like cell adhesion molecule)
- HLA-A (major histocompatibility complex, class I, A)
- ZSWIM6 (zinc finger SWIM-type containing 6)
- UBASH3B (ubiquitin associated and SH3 domain containing B)
- IL6 (interleukin 6)
- AP2M1 (adaptor related protein complex 2 subunit mu 1)
- TPI1 (triosephosphate isomerase 1)
- TUBA1C (tubulin alpha 1c)
- PRELID2 (PRELI domain containing 2)
- HERPUD1 (homocysteine inducible ER protein with ubiquitin like domain 1)
- SMG1 (SMG1 nonsense mediated mRNA decay associated PI3K related kinase)
- UST (uronyl 2-sulfotransferase)
- SLC24A3 (solute carrier family 24 member 3)
- CD59 (CD59 molecule (CD59 blood group))
- KTN1 (kinectin 1)
- PAG1 (phosphoprotein membrane anchor with glycosphingolipid microdomains 1)

Decreased expression (100):
- COL1A1 (collagen type I alpha 1 chain)
- GAPDH (glyceraldehyde-3-phosphate dehydrogenase)
- HSPA5 (heat shock protein family A (Hsp70) member 5)
- VIM (vimentin)
- COL1A2 (collagen type I alpha 2 chain)
- CD44 (CD44 molecule (IN blood group))
- DPYSL3 (dihydropyrimidinase like 3)
- ITGA5 (integrin subunit alpha 5)
- MAP1B (microtubule associated protein 1B)
- AHNAK (AHNAK nucleoprotein)
- TFPI (tissue factor pathway inhibitor)
- ATP13A3 (ATPase 13A3)
- MBNL1 (muscleblind like splicing regulator 1)
- ANKRD28 (ankyrin repeat domain 28)
- LOX (lysyl oxidase)
- ANXA2 (annexin A2)
- RRBP1 (ribosome binding protein 1)
- NKAIN3 (sodium/potassium transporting ATPase interacting 3)
- HSP90B1 (heat shock protein 90 beta family member 1)
- SEMA5A (semaphorin 5A)
- SBF2 (SET binding factor 2)
- PALLD (palladin, cytoskeletal associated protein)
- SPAG9 (sperm associated antigen 9)
- DLG1 (discs large MAGUK scaffold protein 1)
- TPM4 (tropomyosin 4)
- SQLE (squalene epoxidase)
- MAP4 (microtubule associated protein 4)
- PTMA (prothymosin alpha)
- KLF7 (KLF transcription factor 7)
- NREP (neuronal regeneration related protein)
- LMAN1 (lectin, mannose binding 1)
- OSMR (oncostatin M receptor)
- P4HA2 (prolyl 4-hydroxylase subunit alpha 2)
- TIMP3 (TIMP metallopeptidase inhibitor 3)
- WWTR1 (WW domain containing transcription regulator 1)
- LOXL2 (lysyl oxidase like 2)
- GOLGA4 (golgin A4)
- KLF6 (KLF transcription factor 6)
- LTBP1 (latent transforming growth factor beta binding protein 1)
- RAD21 (RAD21 cohesin complex component)
- RASA2 (RAS p21 protein activator 2)
- YWHAZ (tyrosine 3-monooxygenase/tryptophan 5-monooxygenase activation protein zeta)
- CAVIN1 (caveolae associated protein 1)
- TMSB10 (thymosin beta 10)
- LOC112694756 (uncharaterized LOC112694756)
- LGALS1 (galectin 1)
- ICAM1 (intercellular adhesion molecule 1)
- FBN1 (fibrillin 1)
- ELL2 (elongation factor for RNA polymerase II 2)
- HDLBP (high density lipoprotein binding protein)
- COG5 (component of oligomeric golgi complex 5)
- SERPINE1 (serpin family E member 1)
- ACTN4 (actinin alpha 4)
- NFATC2 (nuclear factor of activated T cells 2)
- CANX (calnexin)
- PLOD2 (procollagen-lysine,2-oxoglutarate 5-dioxygenase 2)
- ARHGAP29 (Rho GTPase activating protein 29)
- FRMD4A (FERM domain containing 4A)
- EVI5 (ecotropic viral integration site 5)
- PDE4D (phosphodiesterase 4D)
- H1-0 (H1.0 linker histone)
- AP3B1 (adaptor related protein complex 3 subunit beta 1)
- ARHGAP35 (Rho GTPase activating protein 35)
- JMJD1C (jumonji domain containing 1C)
- ADAMTS6 (ADAM metallopeptidase with thrombospondin type 1 motif 6)
- SIPA1L3 (signal induced proliferation associated 1 like 3)
- HIF1A (hypoxia inducible factor 1 subunit alpha)
- DPYD (dihydropyrimidine dehydrogenase)
- MICAL2 (microtubule associated monooxygenase, calponin and LIM domain containing 2)
- NF1 (neurofibromin 1)
- COL4A2 (collagen type IV alpha 2 chain)
- HP1BP3 (heterochromatin protein 1 binding protein 3)
- COPB1 (coat protein complex I subunit beta 1)
- SLC25A37 (solute carrier family 25 member 37)
- PXDN (peroxidasin)
- PIEZO2 (piezo type mechanosensitive ion channel component 2)
- MON2 (MON2 regulator of endosome-to-Golgi trafficking)
- FKBP10 (FKBP prolyl isomerase 10)
- TMEM263 (transmembrane protein 263)
- TMEM39A (transmembrane protein 39A)
- SDC2 (syndecan 2)
- TTC3 (tetratricopeptide repeat domain 3)
- RTN4 (reticulon 4)
- MAP3K2 (mitogen-activated protein kinase kinase kinase 2)
- CSGALNACT1 (chondroitin sulfate N-acetylgalactosaminyltransferase 1)
- S100A6 (S100 calcium binding protein A6)
- TPM1 (tropomyosin 1)
- ABLIM3 (actin binding LIM protein family member 3)
- FBXL13 (F-box and leucine rich repeat protein 13)
- EHBP1 (EH domain binding protein 1)
- RASAL2 (RAS protein activator like 2)
- RFX8 (regulatory factor X8)
- KHDRBS1 (KH RNA binding domain containing, signal transduction associated 1)
- KPNB1 (karyopherin subunit beta 1)
- LMNA (lamin A/C)
- PRRC1 (proline rich coiled-coil 1)
- ANAPC5 (anaphase promoting complex subunit 5)
- TAF1D (TATA-box binding protein associated factor, RNA polymerase I subunit D)
- TNKS (tankyrase)
- RNF121 (ring finger protein 121)

Set: Docetaxel_HS-578T
Docetaxel perturbation in HS-578T cell line (Tahoe Therapeutics)
